Organism: Homo sapiens
Source: Harmonizome dataset LINCS L1000 CMAP Chemical Perturbation Consensus Signatures
Set type: small molecule perturbation
Association: gene-small molecule associations by differential expression of gene following small molecule perturbation
Measurement: gene expression by L1000 assay

Increased expression (212):
LIF, IER3, FOSL1, GEM, EMP1, DUSP5, MAFF, MCL1, TXNRD1, DUSP14, PHLDA2, NFKBIE, DUSP6, XBP1, BHLHE40, HMGCS1, CD55, ACVR1, EGR3, GLRX, ABL2, UPP1, BACH1, ARHGEF2, DDIT4,
SPRY1, CXCL8, HSPA6, NR4A3, PLK3, TRIB1, TSC22D3, TACSTD2, SERPINE1, NFKBIA, NFIL3, KLF6, CLCF1, MNT, LDLR, PNP, LAMB3, HBEGF, CCN2, GDF15, ATF3, PXDC1, SPATA2L, HERPUD1, MYC,
FDFT1, AKAP12, PPRC1, FHL2, PHLDA1, PLAT, PFDN2, PPP1R15A, PLAUR, ARID5B, INPP1, KDM6B, PER2, BCL10, RELB, NAB2, THBD, RNMT, LMCD1, EGR1, SDC4, RRAD, NOLC1, PRNP, TM4SF1,
DYRK3, CREB5, NR4A1, F2RL1, IL11, PEG10, RND3, VEGFA, CHIC2, LAMC2, NPC1, SH3BP5, TJP2, AGO2, INHBA, KLF10, TICAM1, SLC19A2, NAMPT, RPS6KA3, TNFRSF12A, CEBPB, CCNA2, EGR2, PHC2,
RUFY2, CHSY1, MIR22HG, BIN3, IER5, GNA15, DNAJC10, DDX10, PTGS2, GNL2, MSX1, CCL2, NPAS2, PTPRE, SPTLC2, KRT75, SLIT1, SLC20A1, TNFRSF10B, SGCE, PTHLH, EGFR, PLAU, KRT1, MSMO1,
PLIN2, GFPT2, RCAN1, TLR2, SERPINA1, STX1A, HYAL4, ZNF593, RHOQ, ZNF365, ZFP36, ITGA10, CLDN3, RGS2, LARP6, S100A6, ZSCAN18, SPRY2, SH2B3, NEDD9, ITPKC, TNFAIP3, EZR, TACC2, FGFR1,
DUSP4, OSMR, WFDC2, CD34, COQ10B, JMJD1C, AGPAT4, KIAA0040, EPS8, RNF24, CYP51A1, IL33R, DKK1, FOSL2, STK17A, ICAM1, ANKLE2, MANF, PCNX2, PFKFB3, TRAF3, SLC43A3, ETV5, WWTR1, PIM1,
HNRNPDL, STX18, ELF3, ABCA5, THBS2, ISG20, TAF1D, SQLE, RIPK2, PELI1, ALDH1A3, AKR1B10, SEC14L1, ATG101, NEU1, PLEKHM1, SQSTM1, CCT5, RGCC, PLCB1, KLK6, SMAGP, CEBPG, IRS1, DNAJC2,
MAPKAPK2, PUS1, SPSB1, SCUBE2, ADAM17, IGF1R, TMEM243, NOL3, MLF1, AHR, SH3GLB1, AACS

Decreased expression (192):
KIF20A, PSRC1, CENPA, CDCA3, SESN1, GTSE1, RAD54B, CDC25C, AURKA, ATP5F1A, PLK1, TPX2, HIGD2A, BUB1, CCNF, HMMR, DEPDC1, SPDL1, CDC7, CKAP2, FASTKD1, NCAPG2, RECQL4, PYCR1, CCDC88C,
CD8A, KIF18B, XPO1, ANP32A, KIF15, MLLT3, KIF20B, CNR1, OIP5, TXN2, KIFC1, ARHGAP11A, ETV2, PIMREG, BLM, CDCA8, RPUSD2, ERCC6L, ANAPC2, ZNF214, DHFR, INTS8, NDC80, CCNB1, SPC25,
KIF23, ESPL1, CENPI, UGT2B17, TROAP, PRC1, TUBGCP5, CNTLN, PTGDR, CD3G, ALKBH4, GLT8D1, MRPL49, E2F8, KIF18A, TARDBP, PKMYT1, DNAJC11, FOXH1, DARS2, ICE2, UBP1, NHLH2, ZNF174, MUC7,
KIF4A, ATP10B, MAGEA8, C9orf40, ASPM, CNP, ARHGAP35, SKP2, SUV39H2, REPIN1, KIF11, NCAPH, MKI67, TASOR, PBX3, CCDC88A, SNHG14, CCNE2, ATXN7L3B, S100PBP, RAG2, BRD8, NIF3L1, TAB1, DLEU1,
ATP5F1B, NUSAP1, FOCAD, XAF1, PARP2, ATAD5, WDHD1, CCL5, IFNA2, CCDC51, UTF1, MPHOSPH9, FEN1, DNASE2B, KRTAP5-9, SKA1, ORC1, BCL11B, EPHX2, GRIK1, TSPAN12, ANGPT1, LMNB2, DBT, ATXN10,
UBE4B, FLRT2, RASSF8, MVB12B, KIF2C, TMPO, SLC27A5, TMEM35A, BCKDHB, UQCRC1, NXPE4, ASH2L, CNTRL, ZKSCAN3, AMZ2, TBC1D31, HMGB1, VENTX, KDM3B, AGPAT1, KREMEN2, CDKL1, NDUFAF7, SLC22A3, RACGAP1,
DDX1, MNX1, RIBC2, SP4, ADRA1D, PIK3R2, EXO1, FUT9, MCM10, TACC3, DHX35, SLC25A23, PRORP, DPPA4, SAC3D1, CEP97, PCBP2, DSCC1, TTK, PTPN4, RAB26, LMNB1, DSN1, HMGN5, RBFOX2,
KIAA0586, ORC3, C22orf46P, ZFP64, FASLG, CENPF, AOAH, TUBD1, MGAT4C, PWAR5, SLC25A10, SMC4, TMEM147-AS1, ANGPT4, INPP4A, ZNF234, CLTCL1

Gene list: BRD-K32040515
